Gene list: CPC020 MCF7 24H-albendazole-10.0
Species: Homo sapiens
Database: Enrichr library LINCS L1000 Chem Pert
Set type: genes differentially expressed after treatment with a drug or compound
Resource: https://clue.io/

Up-regulated or higher (90):
BCL7C, AAK1, ACAA2, FOXC2, ADAM17, WASHC4, GOLGB1, PTK2B, SZRD1, APOE, CUL9, TBC1D1, PIGB, ARHGDIA, ADRA1A, CDC42, EIF4E, JPT2, BAZ2A, CASP1, NR3C2, ZNF407, EI24, CEP104, BCR,
ODR4, P4HA2, HNRNPA3, SH3BP5, NUP210, INKA2, AVEN, FAM149B1, DYRK2, NPR1, ATP2A3, NRG1, FAM234B, L1CAM, DTL, HNRNPDL, COPZ1, TAF1A, CCND2, BCLAF1, HTR5A, CACNA2D2, AIMP2, PRPF18, LAMP5,
PTPRB, ACSBG1, LAMP2, IFNW1, ATRAID, LMO4, DTX2, KATNA1, UBQLN2, PAH, OGFOD1, LMX1B, FGFR2, OTOF, IFNGR1, C1orf116, IL16, KIAA0509, SLC19A4P, CYLD, NR3C1, BAHCC1, RAB14, H2BC4, TGFB2,
TMEM63A, NALF1, PNP, DCAF7, DHX9, ELF5, ALX3, CHRNA4, MIS18A, MBNL1, ARHGEF10, RAD50, DDX31, LOX, PLGRKT

Down-regulated or lower (75):
WIPF2, CDK16, ATXN7L1, PIP4K2B, GAR1, GPER1, CRISP3, ADCY1, ACTB, CDKN1A, FZD1, PSME2, ELAC1, ATG5, RBM15B, CRK, PMS2P3, CD3G, ZNF451, ASF1B, ANPEP, EXOSC1, GPD2, CCNC, CTRL,
DUSP10, ALDOC, FAM184A, MNAT1, ALDH3B1, ZNF862, MYL9, ATP2A3, COL4A6, ATP2B3, FBRS, CASP10, ERBB2, ASMT, DHX9, RAB3A, DNAJA2, CD4, CALCRL, MYDGF, DVL2, ANKRD2, GJD2, CDC14A, TOPBP1,
CASKIN2, CLEC5A, TM9SF3, GRN, KIF14, EEF1D, LAGE3, CALR, ADAMTS7, PGGHG, STAT5B, FMO2, BABAM2, CES3, RAB27A, NRSN2, LRRC41, ABCA4, EGFR, DUSP3, AGBL2, LSR, ARTN, RPL39L, CD80
